# Doconexent

Organism: Homo sapiens
Source: Enrichr library LINCS L1000 Chem Pert Consensus Sigs
Set type: genes differentially expressed after treatment with a drug or compound
Resource: https://maayanlab.cloud/sigcom-lincs/#/Download

Up-regulated or higher (244):
ABCB6, ABCG2, ACADVL, AKAP12, AKR1B10, AKR1C1, AKR1C2, ALDH1A1, ALDH3A1, AMACR, ANGPTL4, ANKRD10, AQP3, ARID4B, ARL4A, ATF7IP, ATG101, ATP1B3, ATP6V1D, BAG3, BAZ1B, BHMT2, BICD2, BLVRB, BNIP3,
BPGM, BRD2, C1R, C1S, CANT1, CASK, CAV2, CCDC86, CD320, CDC25A, CDK2AP1, CENPX, CHORDC1, CLCN3, CLTC, COPB2, COXFA4L2, CRY1, CST7, CTSZ, CUX1, CXCL13, CXCL6, DCLK1, DDX21,
DDX39A, DDX3X, DEFB4A, DESI2, DIO2, DNAJA1, DNAJB1, DNAJB9, DNAJC2, DNTTIP2, DSG3, DUS1L, DUSP4, EDNRB, EIF2AK3, EIF4G1, EIF4H, ELL2, EMC3, EMP1, FASN, FASTKD5, FGF2, FIS1, FKBP11,
FOSL1, GABPB1, GAL, GATAD2A, GCLC, GCLM, GFPT1, GLA, GLI2, GLRX2, GPC1, GRIA2, HGS, HMOX1, HOPX, HSP90AA1, HSPA1A, HSPA6, HSPA8, HSPA9, HSPB8, HSPH1, HTATIP2, IGF2R, IL6R,
IRF8, JMJD6, KAT2B, KEAP1, KIAA0232, KIF5B, KLK11, KRT15, KRT6A, LARP4, LPP, LRP10, LRP4, LRP8, LRRC59, LTF, LY6D, LYPD3, MAFG, MAN2A1, MAP7, MAPKAPK2, MDFIC, ME1, MED13,
MET, MFHAS1, MLEC, MLPH, MMP10, MPPED2, MSX1, MTCL1, NAA15, NES, NKX3-1, NMB, NOP2, NPLOC4, NQO1, NRCAM, NRN1, NUP58, NXF1, ODC1, P4HB, PEA15, PERP, PFKP, PGD,
PHACTR2, PHGDH, PI3, PIR, PITPNC1, PLPP3, PNP, POU2AF1, PRF1, PRR5, PSMC2, PSMD11, PSMD12, PSMD14, PSMD2, PSME4, PWP1, RABEP2, RAD23B, RAP2B, RBM14, RGCC, RHCG, RIT1, RND3,
RNF6, RSRC2, SATB2, SCD5, SEC16A, SEL1L3, SERINC5, SERPINB3, SERPINB4, SETBP1, SFN, SIAH2, SLC1A3, SLC2A1, SLC30A1, SLC33A1, SLC39A6, SLC3A2, SLC61A1, SLC6A8, SLC7A1, SLC7A11, SLC7A5, SLTM, SMOX,
SNTB2, SPARCL1, SPEN, SPRED2, SPRR1B, SPRR2B, SPRR3, SPRY2, SQSTM1, STK17A, STX4, TALDO1, TARP, TBC1D31, TBC1D4, TBX3, TCF4, TENT5C, TGFBI, TGM2, TIMP4, TLE1, TPD52L1, TRIM16, TRIP6,
TRRAP, TSC22D2, TSPAN5, TUBB2A, TUBB3, TUBB4B, TXNRD1, UBE2S, UBXN7, UCHL1, UGCG, UGDH, USP7, VCP, WSB2, XYLT1, ZC3HAV1, ZMYM2, ZNF394

Down-regulated or lower (248):
GCH1, RECK, VTCN1, ELF3, PEG3, LUM, NREP, MGP, IFIT1, SORL1, MOAP1, RSAD2, IFI44L, KLHL9, LPIN1, THEMIS2, EFHC1, IL1B, GSTZ1, TAGLN, DAPK1, CPVL, PADI2, LRRC17, PDCD4,
HCK, FAM162A, SLC2A6, ACSF2, EPHA3, PAN2, AREG, HADH, PCYOX1L, IFIT3, EFNA1, ATRAID, DNAJC12, LPAR6, VCAN, INHBA, TREM1, APOH, SHB, AIF1, TOMM34, CAMK2N1, DKK1, IFI6, ACTA2,
STXBP2, LYPLA1, ATF3, GUCY1A1, COL3A1, COL5A1, LRRN3, PLLP, SNX7, GCA, TIMM22, MB, ANXA3, PDGFRL, FBLN1, TSPAN4, CCN2, MT1HL1, TSPAN3, SERPINA1, KRT8, PELI1, ALOX5, PYCARD, DLK1,
LGALS1, PDGFC, DGLUCY, PDE10A, COLEC11, NIPSNAP1, PLN, FDX1, CD44, COMP, IFITM1, HSD17B2, CLDN3, RGS4, CIRBP, NDUFB1, EPB41L4B, WWC1, G0S2, SP110, DCN, AP3S1, PTGER4, IL1A, ADA2,
MSRB2, DECR1, PSME1, SGCE, EDN1, PLA2G4A, L1CAM, RNF144A, QDPR, BST2, IFITM3, SPARC, CHEK1, DHCR7, ADGRG6, SVIL, MT1F, IFI27, IFI44, MT1E, PTTG1IP, SCML1, PIGP, TAGLN2, COL5A2,
ROBO1, ASPN, DDX60, THBS2, THY1, CCN1, GSTM3, SEMA5A, NDN, DMAC2L, SC5D, MT2A, TRIM22, ICAM2, EBP, LIPA, PRELP, TSC22D3, SCG5, ARHGDIB, PLGRKT, ABAT, LRRC15, EVI2A, SCG2,
PTGIS, AKR7A2, ISG15, PCSK1N, AMIGO2, TNFSF10, THBS1, IFNGR2, ISYNA1, UBR7, DPYSL3, ESD, COL1A2, HMGCR, MT1G, NIPSNAP2, CASP1, LTBP1, AHCY, SPINK1, BPHL, MXRA5, PRKACB, MX2, CXADR,
C7, GBP1, MT1H, TMPRSS3, ARHGAP29, POSTN, IFIT2, BNIP3L, GABRP, AASDHPPT, CETN2, TKTL1, SRD5A1, SDHD, CD4, MOXD1, IFITM2, OSBPL9, FST, MN1, EVL, FEZ1, KCTD12, RPS4Y1, C3AR1,
PLAT, GRP, HCFC1R1, PKP2, CDC42EP3, ACAT2, IFT52, CXCL12, NR2F2, PPT1, OAS1, THYN1, FXYD2, MX1, MPC1, DHCR24, LST1, COL11A1, CXCL14, LY75, CCL20, ACVR1B, SULF1, SLC25A12, TMEM45A,
ZFAND1, NBL1, BAMBI, ADD3, TIMM9, ANK3, GAS1, DKK3, VNN1, CRISPLD2, COL10A1, PROM1, CHN2, MARCKS, LGALS3BP, BDH2, MEIS1, ALDH6A1, COMMD8, TXNIP, CRABP1, PLAC8, ARHGAP15
